# LJP008 HT29 24H-pracinostat-0.12

Organism: Homo sapiens
Source: Enrichr library LINCS L1000 Chem Pert
Set type: genes differentially expressed after treatment with a drug or compound
Resource: https://clue.io/

Up-regulated or higher (104):
- ADAMTS5 (ADAM metallopeptidase with thrombospondin type 1 motif 5)
- ADD3 (adducin 3)
- AHNAK (AHNAK nucleoprotein)
- ALDOC (aldolase, fructose-bisphosphate C)
- AMDHD2 (amidohydrolase domain containing 2)
- ANXA5 (annexin A5)
- ARL4C (ARF like GTPase 4C)
- ARMCX1 (armadillo repeat containing X-linked 1)
- ATP2B1 (ATPase plasma membrane Ca2+ transporting 1)
- ATP6V1D (ATPase H+ transporting V1 subunit D)
- BLVRA (biliverdin reductase A)
- BNIP3L (BCL2 interacting protein 3 like)
- CCNG2 (cyclin G2)
- CD24 (CD24 molecule)
- CD99 (CD99 molecule (Xg blood group))
- CHGB (chromogranin B)
- CLCA1 (chloride channel accessory 1)
- CNN3 (calponin 3)
- CP (ceruloplasmin)
- CTNNB1 (catenin beta 1)
- CTSA (cathepsin A)
- CTSB (cathepsin B)
- CTSL (cathepsin L)
- DAPK1 (death associated protein kinase 1)
- DNM1 (dynamin 1)
- DUSP6 (dual specificity phosphatase 6)
- DYNLT3 (dynein light chain Tctex-type 3)
- EDNRB (endothelin receptor type B)
- ENO1 (enolase 1)
- EXOSC4 (exosome component 4)
- FABP7 (fatty acid binding protein 7)
- FAM117A (family with sequence similarity 117 member A)
- FOXO3 (forkhead box O3)
- FOXO4 (forkhead box O4)
- FXYD2 (FXYD domain containing ion transport regulator 2)
- GABARAPL2 (GABA type A receptor associated protein like 2)
- GDF15 (growth differentiation factor 15)
- GLRX (glutaredoxin)
- GPNMB (glycoprotein nmb)
- GSTP1 (glutathione S-transferase pi 1)
- GSTT1 (glutathione S-transferase theta 1)
- GULP1 (GULP PTB domain containing engulfment adaptor 1)
- H2BC5 (H2B clustered histone 5)
- HNMT (histamine N-methyltransferase)
- HSPA1A (heat shock protein family A (Hsp70) member 1A)
- HSPB1 (heat shock protein family B (small) member 1)
- IDS (iduronate 2-sulfatase)
- LGR4 (leucine rich repeat containing G protein-coupled receptor 4)
- LMO3 (LIM domain only 3)
- LPCAT1 (lysophosphatidylcholine acyltransferase 1)
- LYST (lysosomal trafficking regulator)
- MAGEA3 (MAGE family member A3)
- MAN1A1 (mannosidase alpha class 1A member 1)
- METRN (meteorin, glial cell differentiation regulator)
- MID1 (midline 1)
- MMD (monocyte to macrophage differentiation associated)
- MT1X (metallothionein 1X)
- MT2A (metallothionein 2A)
- MTSS1 (MTSS I-BAR domain containing 1)
- MXI1 (MAX interactor 1, dimerization protein)
- NDRG1 (N-myc downstream regulated 1)
- NEAT1 (nuclear paraspeckle assembly transcript 1)
- NHERF1 (NHERF family PDZ scaffold protein 1)
- NIPSNAP1 (nipsnap homolog 1)
- NOTCH2 (notch receptor 2)
- NOTCH2NLA (notch 2 N-terminal like A)
- NPIPB3 (nuclear pore complex interacting protein family member B3)
- PALLD (palladin, cytoskeletal associated protein)
- PBXIP1 (PBX homeobox interacting protein 1)
- PDK4 (pyruvate dehydrogenase kinase 4)
- PIK3R1 (phosphoinositide-3-kinase regulatory subunit 1)
- PLIN2 (perilipin 2)
- PLK2 (polo like kinase 2)
- PPFIBP1 (PPFIB scaffold protein 1)
- PRSS23 (serine protease 23)
- PVALB (parvalbumin)
- RAB11FIP1 (RAB11 family interacting protein 1)
- RAB29 (RAB29, member RAS oncogene family)
- RABAC1 (Rab acceptor 1)
- RNASE1 (ribonuclease A family member 1, pancreatic)
- RPS4Y1 (ribosomal protein S4 Y-linked 1)
- S100A10 (S100 calcium binding protein A10)
- SCAND1 (SCAN domain containing 1)
- SCPEP1 (serine carboxypeptidase 1)
- SDC2 (syndecan 2)
- SELENOP (selenoprotein P)
- SFRP1 (secreted frizzled related protein 1)
- SH3BGRL3 (SH3 domain binding glutamate rich protein like 3)
- SNN (stannin)
- SQSTM1 (sequestosome 1)
- STXBP1 (syntaxin binding protein 1)
- TCEAL9 (transcription elongation factor A like 9)
- TENT5A (terminal nucleotidyltransferase 5A)
- TFPI (tissue factor pathway inhibitor)
- TM7SF2 (transmembrane 7 superfamily member 2)
- TMT1A (thiol methyltransferase 1A)
- TOX (thymocyte selection associated high mobility group box)
- TPP1 (tripeptidyl peptidase 1)
- TSPAN3 (tetraspanin 3)
- TSPAN4 (tetraspanin 4)
- TUBA1A (tubulin alpha 1a)
- VAT1 (vesicle amine transport 1)
- WDTC1 (WD and tetratricopeptide repeats 1)
- XYLT1 (xylosyltransferase 1)

Down-regulated or lower (67):
- IARS1 (isoleucyl-tRNA synthetase 1)
- KLK10 (kallikrein related peptidase 10)
- ALDH1A3 (aldehyde dehydrogenase 1 family member A3)
- SIDT1 (SID1 transmembrane family member 1)
- PIP (prolactin induced protein)
- SLC5A6 (solute carrier family 5 member 6)
- MECOM (MDS1 and EVI1 complex locus)
- CKS2 (CDC28 protein kinase regulatory subunit 2)
- PXMP2 (peroxisomal membrane protein 2)
- ECPAS (Ecm29 proteasome adaptor and scaffold)
- TIMM9 (translocase of inner mitochondrial membrane 9)
- FOSL1 (FOS like 1, AP-1 transcription factor subunit)
- HLA-DQA1 (major histocompatibility complex, class II, DQ alpha 1)
- DCTD (dCMP deaminase)
- PTPN3 (protein tyrosine phosphatase non-receptor type 3)
- CENPU (centromere protein U)
- LST1 (leukocyte specific transcript 1)
- PSAT1 (phosphoserine aminotransferase 1)
- S100P (S100 calcium binding protein P)
- ABAT (4-aminobutyrate aminotransferase)
- NVL (nuclear VCP like)
- MCM4 (minichromosome maintenance complex component 4)
- SERPINF1 (serpin family F member 1)
- PLBD1 (phospholipase B domain containing 1)
- JMJD6 (jumonji domain containing 6, arginine demethylase and lysine hydroxylase)
- SLC35F2 (solute carrier family 35 member F2)
- GRWD1 (glutamate rich WD repeat containing 1)
- MX1 (MX dynamin like GTPase 1)
- SF1 (splicing factor 1)
- PBX3 (PBX homeobox 3)
- HLA-DQB1 (major histocompatibility complex, class II, DQ beta 1)
- GPRC5A (G protein-coupled receptor class C group 5 member A)
- S100A12 (S100 calcium binding protein A12)
- LTF (lactotransferrin)
- TMEM45A (transmembrane protein 45A)
- HMGB2 (high mobility group box 2)
- GINS2 (GINS complex subunit 2)
- IGFBP7 (insulin like growth factor binding protein 7)
- NR2F2 (nuclear receptor subfamily 2 group F member 2)
- RARRES1 (retinoic acid receptor responder 1)
- CCNA2 (cyclin A2)
- FASN (fatty acid synthase)
- DDX10 (DEAD-box helicase 10)
- GUCY1A1 (guanylate cyclase 1 soluble subunit alpha 1)
- PROM1 (prominin 1)
- COL4A6 (collagen type IV alpha 6 chain)
- FPGS (folylpolyglutamate synthase)
- ITGAE (integrin subunit alpha E)
- IFRD1 (interferon related developmental regulator 1)
- TEAD4 (TEA domain transcription factor 4)
- ODC1 (ornithine decarboxylase 1)
- TOX3 (TOX high mobility group box family member 3)
- PDLIM1 (PDZ and LIM domain 1)
- MTHFD2 (methylenetetrahydrofolate dehydrogenase (NADP+ dependent) 2, methenyltetrahydrofolate cyclohydrolase)
- TMPRSS3 (transmembrane serine protease 3)
- NANS (N-acetylneuraminate synthase)
- ELF4 (E74 like ETS transcription factor 4)
- MCM2 (minichromosome maintenance complex component 2)
- POSTN (periostin)
- ANP32B (acidic nuclear phosphoprotein 32 family member B)
- CDKN2A (cyclin dependent kinase inhibitor 2A)
- AZGP1 (alpha-2-glycoprotein 1, zinc-binding)
- COBLL1 (cordon-bleu WH2 repeat protein like 1)
- SPARCL1 (SPARC like 1)
- SLC27A2 (solute carrier family 27 member 2)
- GTPBP8 (GTP binding protein 8)
- SCUBE2 (signal peptide, CUB domain and EGF like domain containing 2)
